Fingolimod (hydrochloride)_SW 1271
Homo sapiens, Harmonizome dataset Tahoe Therapeutics Tahoe 100M Perturbation Atlas

Fingolimod (hydrochloride) perturbation in SW 1271 cell line (Tahoe Therapeutics)

Set type: drug perturbation
Association: gene-drug perturbation associations by differential expression of gene following drug perturbation
Measurement: gene expression by RNA-seq

Increased expression (100):
GAPDH, GOLGA4, ITGB1, NAP1L1, HILPDA, MACF1, IGFBP3, YBX3, ZNF292, TAF1D, SLC2A3, DSCAM, ITCH, RBM25, PALM2AKAP2, PKM, UACA, RBM39, NAMPT, PUM2, EIF1, MBNL1, NKTR, FNDC3B, SREK1,
WAC, RPS2, AKAP13, DERA, DST, SET, CCDC88A, FMNL2, DGKD, SETD5, MATR3, SEMA3C, AKAP9, CAPRIN2, NPM1, CLTC, MRE11, PPIG, TENT2, ERRFI1, BASP1, SEPTIN2, FLNB, P4HA1, DNER,
ATM, PPP1R12A, MYH9, SPAG9, ZNF207, CDCP1, SEMA3A, MSN, PTMA, ATP13A3, HNRNPM, ANKRD28, THSD4, PPP6R3, SCAF11, HNRNPU, CSNK1A1, CD44, BAZ2A, PRRC2C, XRN2, PNN, PSME4, IQGAP1, CTNNA1,
IGF2BP2, MBNL2, ESYT2, RABGAP1, RAB5A, JMJD1C, ITSN2, LRRFIP1, AKAP12, SRP54, HNRNPDL, UBR4, HSP90AB1, ABI2, TTC3, RAD50, TBC1D8, NUFIP2, TRIO, MAP2K1, BHLHE40, CNOT4, HERC4, NR3C1, SEC24A

Decreased expression (100):
- TPT1 (tumor protein, translationally-controlled 1)
- RPLP1 (ribosomal protein lateral stalk subunit P1)
- IFIT2 (interferon induced protein with tetratricopeptide repeats 2)
- HMGA2 (high mobility group AT-hook 2)
- OASL (2'-5'-oligoadenylate synthetase like)
- IMMP2L (inner mitochondrial membrane peptidase subunit 2)
- DEK (DEK proto-oncogene)
- GNAS (GNAS complex locus)
- RPL35A (ribosomal protein L35a)
- RIGI (RNA sensor RIG-I)
- INTS6 (integrator complex subunit 6)
- PRELID2 (PRELI domain containing 2)
- IFIT3 (interferon induced protein with tetratricopeptide repeats 3)
- JAK1 (Janus kinase 1)
- IFIH1 (interferon induced with helicase C domain 1)
- HSP90AA1 (heat shock protein 90 alpha family class A member 1)
- IER3 (immediate early response 3)
- MBD5 (methyl-CpG binding domain protein 5)
- PNRC1 (proline rich nuclear receptor coactivator 1)
- BMERB1 (bMERB domain containing 1)
- GBE1 (1,4-alpha-glucan branching enzyme 1)
- SEMA4B (semaphorin 4B)
- SH3KBP1 (SH3 domain containing kinase binding protein 1)
- MYL12A (myosin light chain 12A)
- HSPA5 (heat shock protein family A (Hsp70) member 5)
- PANX1 (pannexin 1)
- LOC102724023 (glutamine amidotransferase class 1 domain containing 3B)
- DDX60 (DExD/H-box helicase 60)
- GPHN (gephyrin)
- ISG15 (ISG15 ubiquitin like modifier)
- ABTB2 (ankyrin repeat and BTB domain containing 2)
- HLA-A (major histocompatibility complex, class I, A)
- ZC3HAV1 (zinc finger CCCH-type containing, antiviral 1)
- ATG12 (autophagy related 12)
- FTH1 (ferritin heavy chain 1)
- NT5E (5'-nucleotidase ecto)
- AOPEP (aminopeptidase O (putative))
- E2F3 (E2F transcription factor 3)
- SRSF9 (serine and arginine rich splicing factor 9)
- BZW1 (basic leucine zipper and W2 domains 1)
- H3-3B (H3.3 histone B)
- CAVIN1 (caveolae associated protein 1)
- PTP4A2 (protein tyrosine phosphatase 4A2)
- RPS8 (ribosomal protein S8)
- RPS24 (ribosomal protein S24)
- HLA-B (major histocompatibility complex, class I, B)
- PACS1 (phosphofurin acidic cluster sorting protein 1)
- HNRNPH1 (heterogeneous nuclear ribonucleoprotein H1)
- KCNMA1 (potassium calcium-activated channel subfamily M alpha 1)
- RYBP (RING1 and YY1 binding protein)
- IFI44 (interferon induced protein 44)
- ASH1L (ASH1 like histone lysine methyltransferase)
- GNAQ (G protein subunit alpha q)
- SVIL (supervillin)
- FOXO3 (forkhead box O3)
- RPS21 (ribosomal protein S21)
- UBE3C (ubiquitin protein ligase E3C)
- NME2 (NME/NM23 nucleoside diphosphate kinase 2)
- PTPRG (protein tyrosine phosphatase receptor type G)
- HNRNPC (heterogeneous nuclear ribonucleoprotein C)
- CTBP2 (C-terminal binding protein 2)
- PLOD2 (procollagen-lysine,2-oxoglutarate 5-dioxygenase 2)
- TNFAIP3 (TNF alpha induced protein 3)
- RPS11 (ribosomal protein S11)
- ARF1 (ARF GTPase 1)
- EGR1 (early growth response 1)
- RPS19 (ribosomal protein S19)
- PPP1R10 (protein phosphatase 1 regulatory subunit 10)
- MARCKS (myristoylated alanine rich protein kinase C substrate)
- SPAG16 (sperm associated antigen 16)
- LGALS1 (galectin 1)
- ZC3H12C (zinc finger CCCH-type containing 12C)
- SGO2 (shugoshin 2)
- RPL38 (ribosomal protein L38)
- POLR2L (RNA polymerase II, I and III subunit L)
- NOL7 (nucleolar protein 7)
- SUPT3H (SPT3 homolog, SAGA and STAGA complex component)
- CLASP2 (cytoplasmic linker associated protein 2)
- RPL8 (ribosomal protein L8)
- RPS6KA3 (ribosomal protein S6 kinase A3)
- ERN1 (endoplasmic reticulum to nucleus signaling 1)
- RALGAPA1 (Ral GTPase activating protein catalytic subunit alpha 1)
- IFT20 (intraflagellar transport 20)
- MAP2K4 (mitogen-activated protein kinase kinase 4)
- VTI1A (vesicle transport through interaction with t-SNAREs 1A)
- IFITM3 (interferon induced transmembrane protein 3)
- RPS29 (ribosomal protein S29)
- SPOCK1 (SPARC (osteonectin), cwcv and kazal like domains proteoglycan 1)
- C6orf62 (chromosome 6 open reading frame 62)
- CD55 (CD55 molecule (Cromer blood group))
- FOXN3 (forkhead box N3)
- SRSF7 (serine and arginine rich splicing factor 7)
- SLC25A37 (solute carrier family 25 member 37)
- FARP2 (FERM, ARH/RhoGEF and pleckstrin domain protein 2)
- RPL36 (ribosomal protein L36)
- EXPH5 (exophilin 5)
- SETX (senataxin)
- FAM53C (family with sequence similarity 53 member C)
- XBP1 (X-box binding protein 1)
- LTN1 (listerin E3 ubiquitin protein ligase 1)
